# LJP009 MCF7 24H-GSK1059615-0.12

Organism: Homo sapiens
Source: Enrichr library LINCS L1000 Chem Pert
Set type: genes differentially expressed after treatment with a drug or compound
Resource: https://clue.io/

Up-regulated or higher (35):
CCNA1, LOXL1, NID2, NTRK2, IGL, EIF2S3, MAP1A, PTN, DEPP1, ARPC4, NUTF2, SELENOP, KRT23, GARRE1, DDX3Y, CASP2, GPX3, RPS4Y1, KDM5D, DEFB1, JUND, ITGB4, IFI6, KLF6, RRAGD,
ZFP36L2, TIMP2, CLU, LAMP1, DUSP5, VDAC1, GATD3, PRDX2, EIF5A, SOX9

Down-regulated or lower (23):
- SOCS2 (suppressor of cytokine signaling 2)
- VEGFA (vascular endothelial growth factor A)
- TRIM2 (tripartite motif containing 2)
- BTG2 (BTG anti-proliferation factor 2)
- PEG10 (paternally expressed 10)
- SLC7A5 (solute carrier family 7 member 5)
- ADO (2-aminoethanethiol dioxygenase)
- S100A10 (S100 calcium binding protein A10)
- SLC38A1 (solute carrier family 38 member 1)
- MMP12 (matrix metallopeptidase 12)
- CAV2 (caveolin 2)
- TOB1 (transducer of ERBB2, 1)
- CRELD2 (CRELD disulfide isomerase 2)
- EGR2 (early growth response 2)
- NR4A1 (nuclear receptor subfamily 4 group A member 1)
- PLK1 (polo like kinase 1)
- ISOC1 (isochorismatase domain containing 1)
- CLIC3 (CLIC family member 3)
- S100P (S100 calcium binding protein P)
- LTBP1 (latent transforming growth factor beta binding protein 1)
- FGFR2 (fibroblast growth factor receptor 2)
- TMEM158 (transmembrane protein 158)
- GNG11 (G protein subunit gamma 11)
